# tenoxicam-2501

Organism: Homo sapiens
Source: Harmonizome dataset CMAP Signatures of Differentially Expressed Genes for Small Molecules
Set type: small molecule perturbation
Association: gene-small molecule associations by differential expression of gene following small molecule perturbation
Measurement: gene expression by microarray

Increased expression (99):
SFN MYBPC3 FAM168A CDH11 TSPAN9 ATAT1 ITGB1BP2 MUC8 TFF2 RPS6KA6 TRIM3 SCN5A BIRC7 BARX1 EPX NUDT7 ADARB1 USP5 STARD13 ZNF185 BCL2L2 STOML1 AAGAB CYFIP2 ZBTB17
DMWD THSD7A KIF26B DCAF4 BTD MEIS3P1 PLSCR3 APC LEFTY1 PTGER3 TULP2 NBR2 SRC ADAM12 FBXL7 PDE4D SHOX2 EFR3B CCDC57 CRYBG2 CCZ1 MYOC C1orf105 GOLGA2P5 N4BP2L2-IT2
IGHG1 LOC390998 SSH3 SPART MMP3 ATP13A2 CDH10 PAPSS2 ABCA2 FLOT1 CD2BP2 HIPK3 ZBTB33 SIGLEC7 CREM DGCR2 XYLB ANK3 SLC17A7 POLR2L ODAD2 NFKB2 RUFY3 PCSK6 HLCS
GSPT1 SLCO1A2 CCR5 MBNL2 WIZ PLCL1 PRF1 STEAP1 PTPN2 EIF1 DHX34 KCNS1 ADH7 MVP SBNO2 CRAT NUP188 COPG2IT1 OMG PDHA2 MTCP1 CEP164 OSBPL10 RANBP1

Decreased expression (99):
- NPR3 (natriuretic peptide receptor 3)
- HSPBP1 (HSPA (Hsp70) binding protein 1)
- DOK5 (docking protein 5)
- GALE (UDP-galactose-4-epimerase)
- CDKL3 (cyclin dependent kinase like 3)
- FOXO4 (forkhead box O4)
- FGF23 (fibroblast growth factor 23)
- PRELID3A (PRELI domain containing 3A)
- DECR2 (2,4-dienoyl-CoA reductase 2)
- GJA9 (gap junction protein alpha 9)
- A1CF (APOBEC1 complementation factor)
- TRAF1 (TNF receptor associated factor 1)
- FBP1 (fructose-bisphosphatase 1)
- VSIG10 (V-set and immunoglobulin domain containing 10)
- LRRK1 (leucine rich repeat kinase 1)
- AIRE (autoimmune regulator)
- DOK3 (docking protein 3)
- PNOC (prepronociceptin)
- REPS2 (RALBP1 associated Eps domain containing 2)
- SNX29P2 (sorting nexin 29 pseudogene 2)
- DNAJB2 (DnaJ heat shock protein family (Hsp40) member B2)
- ZBTB16 (zinc finger and BTB domain containing 16)
- SULT1B1 (sulfotransferase family 1B member 1)
- FKBP5 (FKBP prolyl isomerase 5)
- ZNF234 (zinc finger protein 234)
- APOBEC3C (apolipoprotein B mRNA editing enzyme catalytic subunit 3C)
- H2AC14 (H2A clustered histone 14)
- GEMIN7 (gem nuclear organelle associated protein 7)
- PPP1R3C (protein phosphatase 1 regulatory subunit 3C)
- HSPB8 (heat shock protein family B (small) member 8)
- HOXB9 (homeobox B9)
- NR1H3 (nuclear receptor subfamily 1 group H member 3)
- NR3C2 (nuclear receptor subfamily 3 group C member 2)
- GPR20 (G protein-coupled receptor 20)
- CYP17A1 (cytochrome P450 family 17 subfamily A member 1)
- OR7E47P (olfactory receptor family 7 subfamily E member 47 pseudogene)
- PHACTR1 (phosphatase and actin regulator 1)
- APOBEC1 (apolipoprotein B mRNA editing enzyme catalytic subunit 1)
- B4GALT2 (beta-1,4-galactosyltransferase 2)
- PPP2R3B (protein phosphatase 2 regulatory subunit B''beta)
- CBLIF (cobalamin binding intrinsic factor)
- H4C5 (H4 clustered histone 5)
- GPR68 (G protein-coupled receptor 68)
- XDH (xanthine dehydrogenase)
- EMILIN2 (elastin microfibril interfacer 2)
- TRMT9B (tRNA methyltransferase 9B (putative))
- TTPAL (alpha tocopherol transfer protein like)
- CELP (carboxyl ester lipase pseudogene)
- ANKRD2 (ankyrin repeat domain 2)
- OR2F1 (olfactory receptor family 2 subfamily F member 1)
- BCAS3 (BCAS3 microtubule associated cell migration factor)
- DOC2A (double C2 domain alpha)
- DGAT1 (diacylglycerol O-acyltransferase 1)
- PRDM12 (PR/SET domain 12)
- FRMPD1 (FERM and PDZ domain containing 1)
- RAB3A (RAB3A, member RAS oncogene family)
- BMERB1 (bMERB domain containing 1)
- SLC26A4 (solute carrier family 26 member 4)
- HDAC7 (histone deacetylase 7)
- CYP2B7P (cytochrome P450 family 2 subfamily B member 7, pseudogene)
- NCKAP1L (NCK associated protein 1 like)
- ZKSCAN8 (zinc finger with KRAB and SCAN domains 8)
- SRD5A2 (steroid 5 alpha-reductase 2)
- POM121 (POM121 transmembrane nucleoporin)
- GCNT2 (glucosaminyl (N-acetyl) transferase 2 (I blood group))
- CENPO (centromere protein O)
- PDLIM1 (PDZ and LIM domain 1)
- ASGR2 (asialoglycoprotein receptor 2)
- TEDC2 (tubulin epsilon and delta complex 2)
- DPY19L1P1 (DPY19L1 pseudogene 1)
- MRPL41 (mitochondrial ribosomal protein L41)
- GCH1 (GTP cyclohydrolase 1)
- VASH2 (vasohibin 2)
- OPLAH (5-oxoprolinase, ATP-hydrolysing)
- INCENP (inner centromere protein)
- SORBS3 (sorbin and SH3 domain containing 3)
- PRR7 (proline rich 7, synaptic)
- HAMP (hepcidin antimicrobial peptide)
- GAL3ST4 (galactose-3-O-sulfotransferase 4)
- PKD1L1-AS1 (PKD1L1 antisense RNA 1)
- DNAJA4 (DnaJ heat shock protein family (Hsp40) member A4)
- CDK3 (cyclin dependent kinase 3)
- RAB13 (RAB13, member RAS oncogene family)
- CEND1 (cell cycle exit and neuronal differentiation 1)
- FBXW4P1 (F-box and WD repeat domain containing 4 pseudogene 1)
- CMKLR2 (chemerin chemokine-like receptor 2)
- CBR3 (carbonyl reductase 3)
- GABRA2 (gamma-aminobutyric acid type A receptor subunit alpha2)
- CCDC186 (coiled-coil domain containing 186)
- SLC66A1 (solute carrier family 66 member 1)
- ALS2CL (ALS2 C-terminal like)
- SCUBE3 (signal peptide, CUB domain and EGF like domain containing 3)
- CTSV (cathepsin V)
- MORN1 (MORN repeat containing 1)
- BPI (bactericidal permeability increasing protein)
- MC1R (melanocortin 1 receptor)
- USP6NL (USP6 N-terminal like)
- AGPAT3 (1-acylglycerol-3-phosphate O-acyltransferase 3)
- ZNF37BP (zinc finger protein 37B, pseudogene)
